Gene list: BAP1
Species: Homo sapiens
Database: Harmonizome dataset CM4AI KOLF21J CRISPRi Gene Perturbation Atlas
Description: BRCA1 associated protein-1 (ubiquitin carboxy-terminal hydrolase). This gene belongs to the ubiquitin C-terminal hydrolase subfamily of deubiquitinating enzymes that are involved in the removal of ubiquitin from proteins. The encoded enzyme binds to the breast cancer type 1 susceptibility protein (BRCA1) via the RING finger domain of the latter and acts as a tumor suppressor. In addition, the enzyme may be involved in regulation of transcription, regulation of cell cycle and growth, response to DNA damage and chromatin dynamics. Germline mutations in this gene may be associated with tumor predisposition syndrome (TPDS), which involves increased risk of cancers including malignant mesothelioma, uveal melanoma and cutaneous melanoma. [provided by RefSeq, May 2013] (NCBI Entrez Gene Database, 8314)
Set type: gene perturbation
Association: gene-gene perturbation associations by differential expression of gene A following perturbation of gene B
Measurement: gene expression by RNA-seq

Increased expression (262):
NDRG1, MAGEA3, PRSS41, MILR1, TM4SF20, IL5RA, PAX3, PLCH2, CD300A, OPRL1, GPR26, ADAD2, TRIM15, PGAM4, CYP2E1, FOXL1, SIX2, HLF, HTR6, UCN, WDR87, SCGN, ROBO4, SIGLECL1, SDR9C7,
CD1D, TAL2, KCNRG, OXT, MMP20, VSX1, ACOT12, AVP, PRDM13, PRDM12, CPLX3, ZAP70, AIPL1, EVPL, NPIPA8, S100A1, COPZ2, SEMA5A, SLC39A5, TRPV6, NOTUM, TNFRSF4, RPL32, GAPDH, SPNS2,
KCNE2, CD68, HMGN2, TLDC2, COL19A1, CIMAP1C, RAX2, TPT1, ADGRG3, STMN4, CWC25, PKD2L1, UTF1, LMNTD1, USP49, SLC25A6, PIRT, OPRM1, AVPR1B, ZNF726, NHERF4, MDFIC2, SPAAR, TMEM238L, H2BW2,
NFILZ, H2AP, CFAP157, ACOD1, SELP, SPATS1, DOK2, TSPAN1, BHLHA9, NHLRC4, RPL11, LRIT1, LIX1, ZSWIM2, DSG1, CHRD, RRAGC, FPR1, TBX20, IAPP, KCNT1, NDUFAB1, ARMCX5-GPRASP2, BST2, SAMD9L,
MDK, MLANA, SYT15, GDF7, IL1R1, C7, BARX2, CLDN22, USH1G, BTBD19, ACVR2B, IL9R, ZNF132, ASAP2, PRR35, EDN1, RBFOX3, UBAP1L, PSMD7, FNDC8, PODXL2, SPATA3, CMTM2, KCNA1, PAG1,
ADGRL3, CYTH4, TCAP, HGFAC, MBOAT4, OTC, SYNE3, CYP26B1, TMEM204, SPINK9, IL11, CPA3, TFF2, FOXE3, ALDH3B1, PATL1, ADAM2, TSLIG2, FATE1, FTH1, PTPN20, HK3, PCDHGA4, CXCR5, SWSAP1,
CHRNA6, C2CD4B, UCHL1, ANKRD30B, OR14A16, TEX38, PTPN7, CD226, ALLC, GPD1, ENO1, ASCL3, TTC36, DEFB107B, ADAM20, PPP3CA, BTG4, GPR17, TMEM88, FAM177B, KCNJ15, EOMES, PRR15L, DNAJC22, PLSCR2,
ADAM18, CD3G, AMIGO3, DHRS7C, STMND1, SCN3A, SLITRK6, PPEF2, MAGEA9B, PPP1R27, MZB1, TMEM170A, CIRBP, H2BC11, DUS3L, DDX21, LTA4H, ATF5, RPS3, ZFP57, MLX, LITAF, CKB, BCL2L12, H2AC25,
HK1, SORCS3, CCDC61, SLC16A6, LRRC61, TECPR2, MRPS26, ZNF408, DLGAP4, WNK1, TMEM147, NAP1L1, XBP1, GNA12, MPHOSPH8, DDR1, PLPP3, FSCN1, NR2F6, AP2A1, AREL1, STS, NTNG1, NANS, TRIP6,
GYG1, DYNLT1, NFIL3, RPL10, GLCCI1, PGK1, ALCAM, ADI1, EIF3H, PARK7, HIPK2, FTL, PURB, OTUD4, H4C6, NDUFA2, BEX3, SCX, PGAP6, NEDD1, FEN1, ABHD17B, SNF8, ANO5, GCDH,
TMEM209, SLMAP, NSRP1, RRBP1, SUGP1, RPS4X, SMARCA4, PPP1R15A, GDF11, MRGBP, MIF, C2orf81

Decreased expression (142):
- SLCO1B1 (solute carrier organic anion transporter family member 1B1)
- HMCN1 (hemicentin 1)
- HECW1 (HECT, C2 and WW domain containing E3 ubiquitin protein ligase 1)
- MST1 (macrophage stimulating 1)
- SCN10A (sodium voltage-gated channel alpha subunit 10)
- NPNT (nephronectin)
- MSRB2 (methionine sulfoxide reductase B2)
- SMYD3 (SET and MYND domain containing 3)
- APOH (apolipoprotein H)
- SH3TC2 (SH3 domain and tetratricopeptide repeats 2)
- ABCG8 (ATP binding cassette subfamily G member 8)
- AMIGO2 (adhesion molecule with Ig like domain 2)
- C11orf96 (chromosome 11 open reading frame 96)
- SPAG4 (sperm associated antigen 4)
- EDAR (ectodysplasin A receptor)
- WRAP73 (WD repeat containing, antisense to TP73)
- TGFB3 (transforming growth factor beta 3)
- NMUR1 (neuromedin U receptor 1)
- MED11 (mediator complex subunit 11)
- PDE7B (phosphodiesterase 7B)
- LACC1 (laccase domain multifunctional purine nucleosidase 1)
- DCAF15 (DDB1 and CUL4 associated factor 15)
- POU5F2 (POU domain class 5, transcription factor 2)
- PADI1 (peptidyl arginine deiminase 1)
- ENPP6 (ectonucleotide pyrophosphatase/phosphodiesterase 6)
- TTC33 (tetratricopeptide repeat domain 33)
- CLCNKA (chloride voltage-gated channel Ka)
- ACRBP (acrosin binding protein)
- SYTL5 (synaptotagmin like 5)
- SAMD12 (sterile alpha motif domain containing 12)
- ART1 (ADP-ribosyltransferase 1)
- XKR4 (XK related 4)
- HDAC9 (histone deacetylase 9)
- LSMEM1 (leucine rich single-pass membrane protein 1)
- TMPRSS7 (transmembrane serine protease 7)
- AGAP2 (ArfGAP with GTPase domain, ankyrin repeat and PH domain 2)
- SPI1 (Spi-1 proto-oncogene)
- CLDN14 (claudin 14)
- CALY (calcyon neuron specific vesicular protein)
- ADGRL4 (adhesion G protein-coupled receptor L4)
- ABLIM3 (actin binding LIM protein family member 3)
- LOC107985101 (uncharacterized LOC107985101)
- ZFTRAF1 (zinc finger TRAF-type and ring finger containing 1)
- CITED1 (Cbp/p300 interacting transactivator with ED-rich tail 1)
- DRC5 (dynein regulatory complex subunit 5)
- OR52N2 (olfactory receptor family 52 subfamily N member 2)
- IL40 (interleukin 40)
- TBXA2R (thromboxane A2 receptor)
- C4orf50 (chromosome 4 open reading frame 50)
- ENOX1 (ecto-NOX disulfide-thiol exchanger 1)
- DRD3 (dopamine receptor D3)
- ARHGAP15 (Rho GTPase activating protein 15)
- GMDS (GDP-mannose 4,6-dehydratase)
- BCL6B (BCL6B transcription repressor)
- MRS2 (magnesium transporter MRS2)
- RABL6 (RAB, member RAS oncogene family like 6)
- MAP3K6 (mitogen-activated protein kinase kinase kinase 6)
- INSC (INSC spindle orientation adaptor protein)
- MAMDC2 (MAM domain containing 2)
- SERPINE1 (serpin family E member 1)
- MTRFR (mitochondrial translation release factor in rescue)
- SARM1 (sterile alpha and TIR motif containing 1)
- TBL3 (transducin beta like 3)
- ITGB1BP2 (integrin subunit beta 1 binding protein 2)
- ZCCHC18 (zinc finger CCHC-type containing 18)
- CRYGB (crystallin gamma B)
- DYNC2H1 (dynein cytoplasmic 2 heavy chain 1)
- LSAMP (limbic system associated membrane protein)
- MROH8 (maestro heat like repeat family member 8)
- SNCA (synuclein alpha)
- DOCK11 (dedicator of cytokinesis 11)
- PDE6G (phosphodiesterase 6G)
- TMEM51 (transmembrane protein 51)
- RTN2 (reticulon 2)
- PPM1J (protein phosphatase, Mg2+/Mn2+ dependent 1J)
- PIP4K2B (phosphatidylinositol-5-phosphate 4-kinase type 2 beta)
- SPATA45 (spermatogenesis associated 45)
- CDIP1 (cell death inducing p53 target 1)
- ARFIP1 (ARF interacting protein 1)
- CYP39A1 (cytochrome P450 family 39 subfamily A member 1)
- PLEKHA1 (pleckstrin homology domain containing A1)
- QDPR (quinoid dihydropteridine reductase)
- ERVK3-1 (endogenous retrovirus group K3 member 1)
- CTNNA2 (catenin alpha 2)
- SNAP29 (synaptosome associated protein 29)
- TOR1AIP1 (torsin 1A interacting protein 1)
- ZNF10 (zinc finger protein 10)
- UPP2 (uridine phosphorylase 2)
- ZNF347 (zinc finger protein 347)
- MRAP2 (melanocortin 2 receptor accessory protein 2)
- UBE2E1 (ubiquitin conjugating enzyme E2 E1)
- ACKR4 (atypical chemokine receptor 4)
- BOC (BOC cell adhesion associated, oncogene regulated)
- SMAP2 (small ArfGAP2)
- P4HA2 (prolyl 4-hydroxylase subunit alpha 2)
- AP5S1 (adaptor related protein complex 5 subunit sigma 1)
- EHBP1 (EH domain binding protein 1)
- BOLA3 (bolA family member 3)
- TRPM3 (transient receptor potential cation channel subfamily M member 3)
- EXOC6B (exocyst complex component 6B)
- B3GALT1 (beta-1,3-galactosyltransferase 1)
- PGCKA1 (PDCD10 and GCKIII kinases associated 1)
- RIN3 (Ras and Rab interactor 3)
- RBP7 (retinol binding protein 7)
- GNRH1 (gonadotropin releasing hormone 1)
- RASA1 (RAS p21 protein activator 1)
- IFT38 (intraflagellar transport 38)
- CHST14 (carbohydrate sulfotransferase 14)
- GPR180 (G protein-coupled receptor 180)
- IER3IP1 (immediate early response 3 interacting protein 1)
- POMGNT2 (protein O-linked mannose N-acetylglucosaminyltransferase 2 (beta 1,4-))
- POC1B-DUSP6 (POC1B-DUSP6 readthrough)
- ARL15 (ARF like GTPase 15)
- CDCA7L (cell division cycle associated 7 like)
- SPICE1 (spindle and centriole associated protein 1)
- DPP6 (dipeptidyl peptidase like 6)
- PRR12 (proline rich 12)
- LAMA2 (laminin subunit alpha 2)
- BBX (BBX high mobility group box domain containing)
- RSPH9 (radial spoke head component 9)
- ERG (ETS transcription factor ERG)
- NFXL1 (nuclear transcription factor, X-box binding like 1)
- GDPD1 (glycerophosphodiester phosphodiesterase domain containing 1)
- CCDC184 (coiled-coil domain containing 184)
- SCML2 (Scm polycomb group protein like 2)
- HSPBAP1 (HSPB1 associated protein 1)
- PRKN (parkin RBR E3 ubiquitin protein ligase)
- SRRM3 (serine/arginine repetitive matrix 3)
- SLC25A24 (solute carrier family 25 member 24)
- IL1RAP (interleukin 1 receptor accessory protein)
- LACTB (lactamase beta)
- LIPT1 (lipoyltransferase 1)
- LDLR (low density lipoprotein receptor)
- SLC48A1 (solute carrier family 48 member 1)
- CCDC134 (coiled-coil domain containing 134)
- PDE4C (phosphodiesterase 4C)
- ARHGEF35 (Rho guanine nucleotide exchange factor 35)
- PTGR1 (prostaglandin reductase 1)
- ANK3 (ankyrin 3)
- TENM2 (teneurin transmembrane protein 2)
- MFHAS1 (multifunctional ROCO family signaling regulator 1)
- PRUNE2 (prune homolog 2 with BCH domain)
